# Primate-Specific Intergenic Modulate Adipocyte GSE76404 1

Organism: Homo sapiens
Source: Enrichr library RNAseq Automatic GEO Signatures Human
Set type: genes differentially expressed between conditions of a GEO RNA-seq study

Up-regulated or higher (250):
A4GALT, ABCF1, ABCG1, ACKR1, ACVRL1, ADM2, ADO, AEN, ALKAL2, ANGPTL1, AOX3P, APBA3, APOL3, ARMC12, B4GALT1, BATF3, BCL3, BIRC3, BYSL, C2CD4B, CA13, CA8, CABYR, CCDC28B, CCL17,
CCL2, CCL8, CD274, CD40, CGAS, CH507-9B2.1, CHSY1, CITED4, CLEC1A, CNKSR3, CNOT9, CNTFR, COA7, CSF1, CSF2RB, CSRNP2, CSTF2T, CTPS1, CX3CL1, CXCL1, CXCL2, CXCL3, CYP27B1, CYP4B1, CYP4F22,
DCUN1D3, DDX31, DENND3, DMRTA1, DNAJA1, DNAJB1, DOC2B, ECE2, EHD1, ELOVL7, ESPL1, ETV7, EVA1C, F2RL3, F3, FAM107A, FASTKD5, FKBP5, FMNL3, FOSL2, FOXO1, G3BP1, GADD45B, GBP1, GBP1P1,
GLUL, GPR157, GRWD1, GTPBP4, HAPLN3, HDX, HLA-J, HNRNPF, HOXB9, HS6ST1, ICAM1, ICAM5, IFIH1, IFNGR1, IL12A, IL15RA, IL18R1, IL27RA, IL32, IL3RA, IL4R, INTS5, INTS6, IRAK3, IRF1,
ISG20, ITPKC, JADE2, JAK3, JMJD6, JPH2, JUNB, KCNN2, KIAA0040, KLHL29, KPNA2, LCN10, LCN6, LETM2, LONRF1, LRG1, LRRC49, LRRC55, LTB, LTV1, MAMLD1, MAP2K3, MAP2K6, MAP3K8, MARS2,
MAT2A, MDM2, METTL1, MLH3, MOB3C, MSX1, MT1X, MT2A, MTHFD2, MYC, MYORG, NCOA5, NEURL3, NFE2L3, NFIL3, NFKB1, NFKB2, NFKBIA, NFKBIE, NFKBIZ, NIFK, NIP7, NKD2, NNMT, NOCT,
NOD2, NOLC1, NOP16, NOP2, NOP56, NPTX2, NUAK2, NXT1, OR2I1, PIK3R1, PINX1, PITPNB, PITPNC1, PKNOX1, PLA1A, PLIN2, POGLUT1, POLR1C, POLR2D, POP1, PPAN, PPARG, PPP1R10, PPP2R2A, PPRC1,
PROSER2, PRRG4, PSPC1, PUS3, RAB27A, RALGDS, RBM23, RCAN1, RCL1, RELB, RGS16, RHBDF2, RHOB, RIOK1, RIPK2, RND1, RP11-190C22.1, RP11-216L13.16, RPGR, RRP9, RRS1, SAMD14, SELE, SERPINE1, SH3RF3,
SH3TC1, SLC12A7, SLC20A1, SLC29A2, SLC35F2, SLCO4A1, SMARCD2, SMIM3, SOCS1, SOCS3, ST6GALNAC3, STAP2, STAT5A, SYNJ2, TAGLN2, TAP1, TENT5B, TGIF2, TIFA, TMCC2, TMEM74, TNFAIP1, TNFAIP3, TNFRSF10B, TNFRSF1A,
TNFRSF4, TNFRSF6B, TP53, TP53RK, TPM1, TRAF2, TRIM35, TRPM6, TSC22D3, TTC9, TTPAL, TWNK, TXLNA, TXNL4B, UBD, UGCG, UNC13A, USP18, UTP15, UTP3, VCAM1, WDR43, WDR89, XBP1, ZNF35

Down-regulated or lower (250):
ABCA10, ACKR4, ACVR2A, ADAMTS18, ADM, AGO4, AKAP9, ALX4, AMOTL2, ANK1, ANKAR, ANKMY2, ANKRD28, APAF1, ARHGAP19, ARHGAP24, ARHGAP28, ARHGEF2, ARHGEF37, ARID3A, ARID4A, ARMCX2, ASXL3, ATG14, ATP7B,
AVPI1, AVPR2, B3GALT2, BBS12, BCL9, BCLAF3, BEND7, BMAL1, BTBD8, C1orf21, C2orf68, CALHM4, CALHM5, CAMK2D, CAMK2G, CAPRIN2, CARD10, CBFA2T2, CCDC160, CEP57, CFAP69, CHMP4C, CILK1, CNTNAP3, CNTNAP3B,
CNTRL, CPEB3, CPT1A, CRY2, CTB-167G5.7, CTD-2224J9.8, CYP2R1, DACH1, DDIT4L, DGKE, DISP1, DNMT3B, DOP1A, DTX1, DYRK3, EBF1, EBF3, EDNRA, ESR2, EVA1A, FAM117B, FAM124B, FAM76B, FANCE, FAR2P2,
FAT4, FBXL20, FGF16, FGF2, GAB2, GABPA, GCLC, GLCCI1, GLIPR1L1, GNAZ, GPHN, GPRASP2, GRHL2, HAS3, HBP1, HCAR1, HES1, HID1, HILPDA, HMGB2, IFT27, IGF1R, INPP5D, INSYN2B, IRAG2,
IRAK2, ISLR2, ITGA2, JARID2, KDM3A, KDM5B, KLF11, KLF8, KLHL14, KLHL24, KLHL33, L3MBTL3, LIMA1, MAML3, MAP4K3, MAST4, MB21D2, MBTD1, MCC, MEF2C, MEIS2, MEST, MMP14, MTA3, NAV3,
NBPF11, NBPF2P, NEK3, NHLRC4, NOX4, NR1D1, NR1D2, NR3C2, NRK, NTN4, NYAP1, NYNRIN, OGA, PCDH17, PDCD4, PDE7B, PDP2, PFKFB3, PGR, PHF13, PHLDB2, PHLPP1, PIK3IP1, PLEKHA8P1, PLK4,
POU2F1, PPP1R16B, PPP1R3G, PPP4R1L, PRAG1, PRR5L, PTCH1, PTGES3P2, RAD54B, RASD1, RASSF10, RBM33, RCOR3, RHOBTB1, RIMKLB, RNF125, RNF144A, RP11-248C1.3, RP11-81M19.3, RP11-834C11.7, SATB1, SAXO6, SCAI, SCHIP1, SEMA6A,
SEMA6D, SEPSECS, SERTAD2, SERTAD4, SH3BGRL2, SH3BP4, SH3TC2, SHPRH, SIK2, SIM1, SLC16A14, SLC43A1, SLC6A2, SNX30, SOX4, SPATA7, ST6GALNAC1, STAMBPL1, STARD9, STOX2, SYTL3, TBC1D2B, TBC1D31, TBC1D4, TBX18,
TCP11L2, TENT4A, TESMIN, THSD1, THSD7A, TMC7, TMCC3, TMEM26, TMOD2, TNKS, TP53INP1, TRHDE, TRIL, TRPS1, TRPV3, TSC1, TTC28, TXLNG, UBC, UNC5B, USP30, VPS37D, VSTM5, WDR20, WEE2,
WSCD1, YPEL1, ZBTB18, ZBTB37, ZC3H6, ZFP14, ZFYVE1, ZKSCAN1, ZKSCAN3, ZMYM3, ZNF114, ZNF160, ZNF275, ZNF395, ZNF441, ZNF449, ZNF521, ZNF607, ZNF618, ZNF624, ZNF665, ZNF740, ZNF765, ZNF792, ZNF821

Study: GSE76404
